MARCHF5
Homo sapiens, Harmonizome dataset CM4AI KOLF21J CRISPRi Gene Perturbation Atlas

membrane associated ring-CH-type finger 5 (NCBI Entrez Gene Database, 54708)

Set type: gene perturbation
Association: gene-gene perturbation associations by differential expression of gene A following perturbation of gene B
Measurement: gene expression by RNA-seq

Increased expression (266):
STAB1, KLHDC8A, CA1, GPX2, IGSF6, CHRFAM7A, KLB, CATSPERT, SPOCD1, C1orf116, SLC25A45, ZNF843, PRDM7, PROK2, FAM209B, PTH2, VWC2, TAL2, GGTA1, SMIM41, RAB9B, SDR42E2, P2RY2, INSYN1, PVALEF,
APOH, PCDH9, NYX, B3GNT9, CPED1, CFAP47, SNPH, MEP1B, OSGIN1, INHBC, PDZD9, LAPTM5, HORMAD1, CHRND, IZUMO3, RXFP2, FBXL8, PIWIL3, SDR9C7, CD1D, TNFRSF6B, ZNF662, HES7, AIFM3, SFTPB,
PSCA, GUCY2F, GUCY2D, PHYHIPL, NUDT18, FOXJ1, PNOC, LRRC61, CYP4F12, PERM1, MYCT1, PDE7B, PAX7, FETUB, LILRB5, MEI1, MSC, NEU4, ASPA, ADAD2, TAS2R19, HLF, PCDHB13, ST6GALNAC1, DUSP9,
FMOD, ASB5, OR52E5, PCP4L1, ARMCX5-GPRASP2, HTR3E, GATA2, PARVG, NFIX, TENT5C, CFAP119, SPATA31H1, PNMA6F, TNS1-AS1, IFT70A, CIMAP1B, NPIPA6, LOC124903233, SERTM2, TENT5D, MPIG6B, UBE2QL1, NDP, SDR16C5, PCDHA1,
DNAI2, ELAVL4, C1QTNF12, PLCXD3, ARHGDIB, SLC22A11, SLC22A16, NTRK2, FER1L6, IFIT1, PCDHB10, LCAT, HNF1B, CFAP52, SAA1, CNTFR, C1QL3, C1QL2, NPNT, ZIC4, CXCL16, CKM, CFHR3, TRPC5OS, ZNF471,
CPSF4L, SCML4, CAMK2B, GOLGA6C, FBP2, TTC9B, LMOD3, COX7B2, OR2F1, TEX19, DPRX, BTNL8, CST9, COL11A2, PAG1, ALAS2, NPIPB15, IL17REL, LRRC46, TSNAXIP1, ABCG8, KCNA6, LCT, THBD, P2RX3,
ZFP92, NT5C1A, CTSW, BHLHA15, LYPD5, PFN4, MMAA, LAMB3, MEPE, LMX1B, DRC1, SDS, PRPH2, NT5DC4, KLK7, KLK4, TRIM31, LRRC15, SAMD5, SERPINI2, PTPN20, ITGA10, PLCL1, RBM20, SNAP91,
SLCO1C1, CACNA2D4, LY6G5C, TBX15, IL17F, MNX1, EN1, PSD4, DSPP, GPT, PNLDC1, TMEM132C, CFAP54, SLC22A7, RPH3A, LDHC, MYO16, BMP5, JPH2, ACSM1, MAEL, ECM1, VMAC, LGALS2, NTSR2,
CALHM6, ANGPTL4, RASSF9, RIMS1, PRKN, FOSL2, ADGRB1, LMBRD1, AK3, SECISBP2L, ARHGEF37, LIPT1, CDHR2, CALB1, LIMD2, RILPL2, SUSD5, DHFR2, UQCRHL, ELOVL2, APOLD1, CPM, TAFA1, MLIP, JHY,
LANCL3, CSNK1G2, NRDE2, BRINP2, KIAA0825, SGMS2, AHSG, ACD, POLR1A, ATG10, ANKRD36, EMC10, ICE1, WHRN, TMEM222, CPEB3, ETV3, PIANP, RALY, MFSD11, ELP2, EHMT2, ACVR1, PKIG, SYNC,
DNMBP, UNC119B, PARVA, TSACC, THBS1, TCEAL3, BTG2, NKAIN4, MTSS2, SRFBP1, PARD6B, GSS, EP300, GPS1, SLC35B3, ORC1

Decreased expression (107):
- SLC60A1 (solute carrier family 60 member 1)
- GPD1L (glycerol-3-phosphate dehydrogenase 1 like)
- GPR87 (G protein-coupled receptor 87)
- PCDHGA8 (protocadherin gamma subfamily A, 8)
- INSYN2B (inhibitory synaptic factor family member 2B)
- TDRD1 (tudor domain containing 1)
- RGPD1 (RANBP2 like and GRIP domain containing 1)
- LGR6 (leucine rich repeat containing G protein-coupled receptor 6)
- MYL11 (myosin light chain 11)
- MMP26 (matrix metallopeptidase 26)
- ZNF527 (zinc finger protein 527)
- PRSS51 (serine protease 51)
- SLC24A5 (solute carrier family 24 member 5)
- BCAS1 (brain enriched myelin associated protein 1)
- A1CF (APOBEC1 complementation factor)
- METTL24 (methyltransferase like 24)
- RSPH10B2 (radial spoke head 10 homolog B2)
- CFAP299 (cilia and flagella associated protein 299)
- SPESP1 (sperm equatorial segment protein 1)
- AMN (amnion associated transmembrane protein)
- ESR1 (estrogen receptor 1)
- GREP1 (glycine rich extracellular protein 1)
- FBXO43 (F-box protein 43)
- PCDH17 (protocadherin 17)
- KCNJ9 (potassium inwardly rectifying channel subfamily J member 9)
- THBS2 (thrombospondin 2)
- NR4A1 (nuclear receptor subfamily 4 group A member 1)
- AFAP1L1 (actin filament associated protein 1 like 1)
- SNX11 (sorting nexin 11)
- ZNF660 (zinc finger protein 660)
- DET1 (DET1 partner of COP1 E3 ubiquitin ligase)
- PEAK1 (pseudopodium enriched atypical kinase 1)
- DNAAF2 (dynein axonemal assembly factor 2)
- FAAP100 (FA core complex associated protein 100)
- ATXN7 (ataxin 7)
- ZNF157 (zinc finger protein 157)
- MYADM (myeloid associated differentiation marker)
- PLEKHB1 (pleckstrin homology domain containing B1)
- PPM1F (protein phosphatase, Mg2+/Mn2+ dependent 1F)
- TSPAN6 (tetraspanin 6)
- CCDC33 (coiled-coil domain containing 33)
- ARMC7 (armadillo repeat containing 7)
- LRFN1 (leucine rich repeat and fibronectin type III domain containing 1)
- NPIPB2 (nuclear pore complex interacting protein family member B2)
- SLC19A3 (solute carrier family 19 member 3)
- GRM1 (glutamate metabotropic receptor 1)
- MTHFR (methylenetetrahydrofolate reductase)
- ZNF763 (zinc finger protein 763)
- BOLA1 (bolA family member 1)
- OLFML2A (olfactomedin like 2A)
- TAF6 (TATA-box binding protein associated factor 6)
- MAT1A (methionine adenosyltransferase 1A)
- GSTM3 (glutathione S-transferase mu 3)
- SELENOP (selenoprotein P)
- IFFO2 (intermediate filament family orphan 2)
- LIPT2 (lipoyl(octanoyl) transferase 2)
- LHPP (phospholysine phosphohistidine inorganic pyrophosphate phosphatase)
- UBAC2 (UBA domain containing 2)
- B3GALT4 (beta-1,3-galactosyltransferase 4)
- FRZB (frizzled related protein)
- SP140L (SP140 like nuclear body protein)
- RPL13 (ribosomal protein L13)
- CCDC191 (coiled-coil domain containing 191)
- RGS19 (regulator of G protein signaling 19)
- AK2 (adenylate kinase 2)
- MYLK (myosin light chain kinase)
- MSN (moesin)
- RANBP6 (RAN binding protein 6)
- IRS1 (insulin receptor substrate 1)
- VCP (valosin containing protein)
- HP1BP3 (heterochromatin protein 1 binding protein 3)
- SEMA3C (semaphorin 3C)
- GLDN (gliomedin)
- IRF1 (interferon regulatory factor 1)
- UBAP1L (ubiquitin associated protein 1 like)
- FAM89A (family with sequence similarity 89 member A)
- CAMK2G (calcium/calmodulin dependent protein kinase II gamma)
- AGAP6 (ArfGAP with GTPase domain, ankyrin repeat and PH domain 6)
- ANO7 (anoctamin 7)
- PARK7 (Parkinsonism associated deglycase)
- KDM5A (lysine demethylase 5A)
- QTRT1 (queuine tRNA-ribosyltransferase catalytic subunit 1)
- KIFBP (kinesin family binding protein)
- ZNF700 (zinc finger protein 700)
- PMEL (premelanosome protein)
- FAM3C (FAM3 metabolism regulating signaling molecule C)
- PPIL6 (peptidylprolyl isomerase like 6)
- RPL23 (ribosomal protein L23)
- LIG3 (DNA ligase 3)
- CAMTA2 (calmodulin binding transcription activator 2)
- TMEM240 (transmembrane protein 240)
- RPRD1A (regulation of nuclear pre-mRNA domain containing 1A)
- ABHD17C (abhydrolase domain containing 17C, depalmitoylase)
- TNRC6B (trinucleotide repeat containing adaptor 6B)
- SCYL3 (SCY1 like pseudokinase 3)
- GNG5 (G protein subunit gamma 5)
- MGAT2 (alpha-1,6-mannosyl-glycoprotein 2-beta-N-acetylglucosaminyltransferase)
- DHFR (dihydrofolate reductase)
- MMP25 (matrix metallopeptidase 25)
- PNKD (PNKD metallo-beta-lactamase domain containing)
- CDCA2 (cell division cycle associated 2)
- WDCP (WD repeat and coiled coil containing)
- TIMM44 (translocase of inner mitochondrial membrane 44)
- C19orf85 (chromosome 19 open reading frame 85)
- TMEM144 (transmembrane protein 144)
- TPGS2 (tubulin polyglutamylase complex subunit 2)
- MT2A (metallothionein 2A)
